Set: tcf3 20154672 cd4pos cd8pos thymocytes thymus lof mouse gpl6246 gse19923
Species: Mus musculus
Database: Enrichr library TF-LOF Expression from GEO
Study: GSE19923
Set type: genes differentially expressed after knockdown, knockout, mutation or overexpression of the named gene
Resource: http://www.ncbi.nlm.nih.gov/geo/

Up-regulated or higher (56):
- Add3 (adducin 3)
- Ankrd11 (ankyrin repeat domain 11)
- Ano10 (anoctamin 10)
- Apbb1ip (amyloid beta precursor protein binding family B member 1 interacting protein)
- Asb7 (ankyrin repeat and SOCS box-containing 7)
- Bltp1 (bridge-like lipid transfer protein family member 1)
- Bnip3l (BCL2/adenovirus E1B interacting protein 3-like)
- Ccdc180 (coiled-coil domain containing 180)
- Cdv3 (carnitine deficiency-associated gene expressed in ventricle 3)
- Chuk (conserved helix-loop-helix ubiquitous kinase)
- Cnot1 (CCR4-NOT transcription complex, subunit 1)
- Defb6 (defensin beta 6)
- Dnajb7 (DnaJ heat shock protein family (Hsp40) member B7)
- Dtd2 (D-tyrosyl-tRNA deacylase 2)
- Epg5 (ectopic P-granules 5 autophagy tethering factor)
- Eps15 (EGFR pathway substrate 15)
- Gm4972 (predicted gene 4972)
- Gm5941 (predicted gene 5941)
- Heg1 (heart development protein with EGF-like domains 1)
- Iigp1b (interferon inducible GTPase 1B)
- Kdm4c (lysine (K)-specific demethylase 4C)
- Khdrbs1 (KH domain containing, RNA binding, signal transduction associated 1)
- Klhl7 (kelch-like 7)
- LOC639910
- Marcks (myristoylated alanine rich protein kinase C substrate)
- Med1 (mediator complex subunit 1)
- Mir186 (microRNA 186)
- Mir19b-2 (microRNA 19b-2)
- Mir344-2 (microRNA 344-2)
- Mpc2 (mitochondrial pyruvate carrier 2)
- Mphosph6 (M phase phosphoprotein 6)
- Mtx3 (metaxin 3)
- Mup5 (major urinary protein 5)
- Nr1i2 (nuclear receptor subfamily 1, group I, member 2)
- Nt5m (5',3'-nucleotidase, mitochondrial)
- Odc1 (ornithine decarboxylase, structural 1)
- Or5p70 (olfactory receptor family 5 subfamily P member 70)
- Or6c209 (olfactory receptor family 6 subfamily C member 209)
- Pla2g2c (phospholipase A2, group IIC)
- Pramel51 (PRAME like 51)
- Prrc2c (proline-rich coiled-coil 2C)
- Pus7l (pseudouridylate synthase 7-like)
- Rad18 (RAD18 E3 ubiquitin protein ligase)
- Rnf111 (ring finger protein 111)
- Rpl12 (ribosomal protein L12)
- Rps2 (ribosomal protein S2)
- Sft2d3 (SFT2 domain containing 3)
- Skint11 (selection and upkeep of intraepithelial T cells 11)
- Spg11 (SPG11, spatacsin vesicle trafficking associated)
- Tasl2 (TLR adaptor interacting with endolysosomal SLC15A4 2)
- Me1 (malic enzyme 1, NADP(+)-dependent, cytosolic)
- Ubxn6 (UBX domain protein 6)
- Yipf4 (Yip1 domain family, member 4)
- Ythdf3 (YTH N6-methyladenosine RNA binding protein 3)
- Zbtb34 (zinc finger and BTB domain containing 34)
- Zfp266 (zinc finger protein 266)

Down-regulated or lower (107):
1700058G18RIK, 2410018L13Rik, 2810025M15Rik, 4933427I18Rik, 9330132A10Rik, Adam2, Adam5, Adamts9, Afm, Alx1, Ank2, Arap1, BC030870, BC049730, BC051665, Blvrb, Cacnb1, Cd200r1l, Cplane2, Cts6, Cyp11b1, Cyp2w1, Dnai7, Dpy19l2, Dusp18,
Efnb3, Enah, Ercc2, Exoc3l4, Fgd5, Fgf7, Gabra1, Galnt10, Gpr141, Gsdmcl2, Gvin2, H2-Eb2, Hmcn1, Igfbp1, Igh-VJ558, Kcnq4, Klhl40, Lce3b, Lhx4, Lmln, Mad1l1, Mecom, Mib2, Mir299a, Mmp15,
Mmp3, Mrgprh, Mrpl17, Mrps11, Myl10, Myl6, Ntsr2, Odf4, Olfml3, Or2y7, Or4c52, Or4n5, Or5p4, Or8c16, Pdcd1, Pias4, Pilra, Pitpnm1, Plxnd1, Pold4, Pou4f3, Ppt2, Prrg2, Rbm6, RBMY1A1,
Zfp36, Rnf187, Rnf223, Robo1, Rpl18, Rps6kb2, Sik1, Slc25a14, Slc26a8, Slc6a21, Smim5, Spef2, Sphkap, Spout1, Sptlc3, Stxbp5l, Sympk, Syt15, Tbxa2r, Tgfb1i1, Tm7sf2, Tmem25, Trafd1, Trdn, Ttll11,
Vwa5b2, Wfdc18, Xk, Ywhaz, Zfp647, Zfyve27, Zp3r
